Gene list: clemastine-2412
Species: Homo sapiens
Database: Harmonizome dataset CMAP Signatures of Differentially Expressed Genes for Small Molecules
Set type: small molecule perturbation
Association: gene-small molecule associations by differential expression of gene following small molecule perturbation
Measurement: gene expression by microarray

Increased expression (99):
PDLIM2 ADGRB1 INSL4 LSS CYLD USH1C JAK3 TCF7L2 PDCL TBC1D17 IGHD COL15A1 FRMD1 ZNF609 DBT ASAP3 GPX2 CDC25C POLL ARHGEF16 DCAF4 MYF5 FLJ21369 DMTN SMAD3
ARNT ANK3 MID1 TCF3 GADD45B ICAM1 TJAP1 H2AC11 GLRA1 RBPMS FLJ11292 EPN2 PTPRF TIMP2 TBL1X ROCK2 FCF1 RAB3GAP2 RAB11FIP3 ZMYM5 GTPBP1 SOS2 PCNX2 STS PRO2964
HLA-DQB2 NR4A1 RECQL5 PTGER3 ELOA2 DAPK2 PRDM12 TEF ATG10 MCAM AURKA ENTPD7 GALNT10 KHK AKR1C1 STX5 NPR1 PEX11A GEMIN7 KANK2 SLC20A2 LARP4B GABRA4 PDLIM5 KCNH6
HYI CMKLR2 KCNMB1 RBKS GPR137B TEX15 AGTPBP1 ADAMDEC1 SNAPC5 USP2 CAMSAP1 CLTA TRAF4 PTPN11 CLEC3B ATP6AP2 RO60 MRTFB TWSG1 ANGEL2 MOB3B DSCAM CASP10 PTAFR

Decreased expression (99):
ZNF324 KIAA0753 GDAP2 PGGT1B CCDC85C GBF1 DOC2A VPS33A CD82 PEAK1 TOR4A CRY2 LAIR2 CRELD1 CEP97 SSTR5 PIK3R2 TUBA4B PRKG2 ZNF747 STXBP5L C1orf105 FCGR3B CLCF1 PREX2
MAST3 PDE12 LHFPL6 NAA80 PLS1 RAB11FIP5 NECTIN2 ZMAT5 KDM8 MEGF8 FAM163A BSPRY NT5M TMC7 CD34 ATP8B2 ZNF286A LOC729164 CDA EDC3 BAK1 PLCB3 VEGFB USP27X ATAT1
CHST8 GRIP2 LRP5 CAMKMT FAM184A IPO8 RNF2 MICAL3 TMEM177 ZNF16 KLHL26 FOXRED2 LTBR ICAM4 PGP SPACA9 ACBD4 AGO4 SETD1A SLC44A1 CLCN6 DHRS3 GNL3LP1 TCTN2 GFOD2
RAC3 KCNA3 STUM APH1B FANCC CYP17A1 CNPY4 USB1 SNAPC2 ZNF493 UCN SALL2 LAMB2 MUL1 CDR2L DDN CROT TLCD3A NAG18 PIAS3 NLRX1 EXD3 RPAP2 MEF2D
